Organism: Homo sapiens
Source: Enrichr library LINCS L1000 Chem Pert
Set type: genes differentially expressed after treatment with a drug or compound
Resource: https://clue.io/

Up-regulated or higher (78):
- ZNF93 (zinc finger protein 93)
- PODXL (podocalyxin like)
- BCL10 (BCL10 immune signaling adaptor)
- ABR (ABR activator of RhoGEF and GTPase)
- SIKE1 (suppressor of IKBKE 1)
- REX1BD (required for excision 1-B domain containing)
- FSCN1 (fascin actin-bundling protein 1)
- GLP2R (glucagon like peptide 2 receptor)
- SLC38A6 (solute carrier family 38 member 6)
- CAPRIN1 (cell cycle associated protein 1)
- ZYX (zyxin)
- ALDH6A1 (aldehyde dehydrogenase 6 family member A1)
- ZNHIT1 (zinc finger HIT-type containing 1)
- NOP14-AS1 (NOP14 antisense RNA 1)
- GUCY1B2 (guanylate cyclase 1 soluble subunit beta 2 (pseudogene))
- POLR1HASP (POLR1H antisense, pseudogene)
- BCKDK (branched chain keto acid dehydrogenase kinase)
- CD3E (CD3 epsilon subunit of T-cell receptor complex)
- ALMS1 (ALMS1 centrosome and basal body associated protein)
- SLC3A2 (solute carrier family 3 member 2)
- ATP5MJ (ATP synthase membrane subunit j)
- STIMATE (STIM activating enhancer)
- GADD45B (growth arrest and DNA damage inducible beta)
- RPL18 (ribosomal protein L18)
- SLC30A10 (solute carrier family 30 member 10)
- ZNRF4 (zinc and ring finger 4)
- ERAL1 (Era like 12S mitochondrial rRNA chaperone 1)
- GNAT1 (G protein subunit alpha transducin 1)
- HDAC1 (histone deacetylase 1)
- TANK (TRAF family member associated NFKB activator)
- BABAM2 (BRISC and BRCA1 A complex member 2)
- ZNF839 (zinc finger protein 839)
- CNPPD1 (cyclin Pas1/PHO80 domain containing 1)
- GRN (granulin precursor)
- ABCB6 (ATP binding cassette subfamily B member 6 (LAN blood group))
- ZNF84 (zinc finger protein 84)
- ZSCAN16 (zinc finger and SCAN domain containing 16)
- PTK2B (protein tyrosine kinase 2 beta)
- ZSCAN12 (zinc finger and SCAN domain containing 12)
- COQ8A (coenzyme Q8A)
- ASMTL (acetylserotonin O-methyltransferase like)
- CEP76 (centrosomal protein 76)
- RFX1 (regulatory factor X1)
- PLXDC1 (plexin domain containing 1)
- GPR65 (G protein-coupled receptor 65)
- DNAH3 (dynein axonemal heavy chain 3)
- CEP72 (centrosomal protein 72)
- GTF2H3 (general transcription factor IIH subunit 3)
- COPZ2 (coat protein complex I subunit zeta 2)
- OXA1L (OXA1L mitochondrial inner membrane insertase)
- ITGA8 (integrin subunit alpha 8)
- TLCD3A (TLC domain containing 3A)
- C5 (complement C5)
- SSTR3 (somatostatin receptor 3)
- ZRSR2 (zinc finger CCCH-type, RNA binding motif and serine/arginine rich 2)
- ERC2 (ELKS/RAB6-interacting/CAST family member 2)
- TRIM13 (tripartite motif containing 13)
- HEMK1 (HemK methyltransferase 1, mitochondrial release factors N(5)-glutamine)
- PLXNA1 (plexin A1)
- ZPBP (zona pellucida binding protein)
- GDI2 (GDP dissociation inhibitor 2)
- SGF29 (SAGA complex associated factor 29)
- ZP2 (zona pellucida glycoprotein 2)
- AASS (aminoadipate-semialdehyde synthase)
- APEH (acylaminoacyl-peptide hydrolase)
- RNASEH2A (ribonuclease H2 subunit A)
- GPAA1 (glycosylphosphatidylinositol anchor attachment 1)
- RAP1GAP (RAP1 GTPase activating protein)
- HDGFL3 (HDGF like 3)
- CNTN1 (contactin 1)
- BIRC2 (baculoviral IAP repeat containing 2)
- RFPL2 (ret finger protein like 2)
- ZZEF1 (zinc finger ZZ-type and EF-hand domain containing 1)
- ADH5 (alcohol dehydrogenase 5 (class III), chi polypeptide)
- SLC22A1 (solute carrier family 22 member 1)
- CRY2 (cryptochrome circadian regulator 2)
- SOX11 (SRY-box transcription factor 11)
- KRT12 (keratin 12)

Down-regulated or lower (22):
HTR2C, SYNRG, BLNK, DPYSL4, PYGL, HTR3A, TAOK2, CASKIN2, KCTD12, MPP3, HESX1, BIN3, TAPBPL, IFT74, BLOC1S1, EIF4EBP1, ABCE1, CD40, FERMT2, RPN1, GNG5, IGFALS

Set: CPC005 A549 6H-bmy 45778-10.0
